Gene list: GPR158 knockdown 96h HEPG2
Species: Homo sapiens
Database: Enrichr library L1000 Kinase and GPCR Perturbations
Set type: genes differentially expressed after knockdown, knockout, mutation or overexpression of the named gene
Resource: https://clue.io/

Up-regulated or higher (300):
AAMDC, ABHD8, ACR, ACSL6, ACTA2, ADAM22, ADAM30, AGAP2, ALAD, AP2B1, ARMC1, ARMCX4, ARSD, ATAD5, ATF7, ATXN10, ATXN2, BSPRY, C10orf95, C1orf56, CACNB4, CADM3, CADPS, CCDC69, CCDC70,
CCIN, CCZ1B, CD180, CD300A, CDC40, CDH15, CEACAM4, CEMP1, CES1, CFAP46, CFLAR, CHAT, CLOCK, CLSTN2, CNOT4, CNTRL, COPS8, COQ9, CORT, CPSF1, CPSF4, CREBZF, CSDC2, CSNK1E, CST4,
CTRL, CUL4A, CYB561, CYRIB, DCUN1D2, DFFB, DLX5, DNAH2, DRD1, DST, DTNB, DTX2P1-UPK3BP1-PMS2P11, DYRK1A, DYRK1B, EIF2B4, EIF4A2, ELMO1, ELOVL5, EMX1, EPN3, ESR1, ETV6, EVI5, EVX1, EXTL1,
FAM13C, FAM174B, FBXL6, FGF5, FLAD1, FOXI1, FOXRED2, FSCN2, GABRR2, GALNT8, GALT, GGTLC2, GJC2, GNAI1, GOLGA8A, GOLGA8B, GPATCH4, GPR157, GPR162, GPR173, GPR37, GPR39, GRIA1, GRK1, GRM4,
GRM8, H1-1, H4C2, HCRTR1, HES2, HIF3A, HIGD1B, HINFP, HIPK2, HLA-DRB4, HOXD1, HRC, HS2ST1, HUS1, ICAM5, IFNA17, IFT38, IFT56, IL20RA, IL3RA, IL4, IL5RA, INPP4A, INPP4B, INS,
KATNIP, KCNA6, KCNQ4, KDM7A, KISS1, KLF3, KLHDC2, KLHL26, LGI2, LINC00342, LINC01565, LINC01963, LMAN1L, LOC100130354, LOC100131510, LOC100131532, LOC100134713, LTA, MAP4K3, MAPK4, MAST3, MC2R, MEF2D, MGAT3, MICAL2,
MIR600HG, MIR622, MPP2, MRC2, MRPL16, MRPL40, MRPS12, MTMR9, MTOR, MTSS2, MYBPC3, MYL7, MYO16, MYT1L, NAA40, NAB1, NACC2, NALF1, NBR2, NECAB3, NECTIN1, NEUROD2, NFKBIL1, NGLY1, NIF3L1,
NME8, NOP16, NOS1AP, NPPC, NR5A1, NRXN3, NSA2, NTRK2, NUDT3, OR2W1, OR3A3, OR7E19P, PARD6A, PATZ1, PCNP, PDE4D, PDS5B, PEX16, PFKFB1, PHF20, PIGL, PIP5K1A, PLAC4, PLCB1, POLR2J,
POLR2J4, PPARA, PPIL6, PPP2R1B, PPP2R2D, PREPL, PRPH2, PRR5L, PSMD5, PTCD2, PTGS2, PTTG2, QPCTL, RAB6A, RBBP9, RBM4B, RBMY2FP, RFPL3, RND2, RNF32, RNF41, ROBO3, RPL6, RPP14, RPRD1A,
RPS6KA5, RUNX1, RUNX2, S1PR1, SCN1A, SDK2, SEMA7A, SENP3, SHH, SIKE1, SIRT4, SLC12A5, SLC1A3, SLC1A6, SLC6A5, SLC7A4, SMG7-AS1, SMUG1, SNAP25, SNHG20, SNTA1, SNTB2, SNX29, SPATA1, SPICE1,
SPRYD7, SRI, SSX2IP, ST8SIA5, STRAP, TAF4B, TAF9B, TASL, TCF3, TESPA1, TEX12, THNSL1, TIMM22, TK2, TMEM8B, TNFSF11, TNFSF15, TNFSF18, TNR, TNS4, TRAIP, TRMT2A, TRPM6, TSHZ2, TSPOAP1,
TUBGCP4, TUSC2, UBE2O, UCP1, UFD1, UGGT2, UGT2B4, ULK4, UTP25, VGF, VPS53, WDR19, WHRN, WNT1, WNT11, WNT7A, WT1-AS, ZFP30, ZNF324B, ZNF343, ZNF460, ZNF500, ZNF550, ZNF613, ZNF771

Down-regulated or lower (300):
ACKR5, S100A10, DHODH, RNH1, STAM, PSME1, SFRP5, EDC4, DNAJC11, PDS5A, NXPE3, HSPBP1, DHX30, LBR, POF1B, HIC1, RAB11FIP3, RIF1, RPS3, CFAP410, ZNF8, SEC24C, TBX4, FAF1, LY6G6E,
MGAT1, ENOSF1, PITX1, KCTD9, ACTMAP, ANKHD1, RAN, SACK1E, NR2F1, LAMP2, TGM3, ATAT1, VDAC1, CLK3, PIP5K1C, PANK4, ELOVL1, PFN1, PKP3, EXOSC10, TOE1, DR1, KSR1, CD1A, PSG3,
EXOC2, GDF15, SFT2D2, PDCD2, EGLN2, HEMK1, FBXL8, MAPK13, SH2D2A, HERC6, CLN6, SAFB, CYB561D2, SEMA4F, CMTR1, SCFD1, VPS26C, PPP1R7, HS1BP3, MKI67, POLR2B, SLC33A1, MRPL44, KLHL36, SACM1L,
DERL2, PSME2, SP2, NSD3, SGSH, ANXA13, SFTPA2, HIP1R, SOCS3, SLC25A44, THPO, ITGAE, POLR3B, STUB1, LILRA2, NME3, TMEM238L, RPS4Y1, IL17RC, WNT16, CDC25A, C13ORF41, C1D, KLK8, POU6F1,
ADSL, DIO3, TMED5, PCSK5, EIF3J, IGFBP6, GLS, UCKL1, NDUFS7, HNRNPM, CENPA, PXMP2, HPS4, PPIB, TRGV5, ASL, RAD51C, RPN1, SYDE1, LAMA1, RAE1, CXCL2, CPN2, TOLLIP, MED28,
LEPR, MRM2, SCNN1G, PHLDA2, GLRA1, CYP4F2, ZNF783, LMAN2, SETD2, ERF, NEDD8, RCAN3, PSMB5, PSMD2, ACAP1, SCTR, PSD4, NCAPG2, DENND2A, SKAP2, GALC, REEP4, H2AC15, QSER1, SUCLG2,
ARHGEF5, SNRPB2, FAM184A, LTB4R, ST13, FBXL4, MSL2, TIAL1, NUBP2, IST1, UTP18, KAT8, CX3CL1, STX3, VWA7, TFE3, ATG4B, TUBB2A, ANKS1B, FURIN, ZBP1, PIK3CG, NUP98, MTCH1, SPOCK2,
GPR31, APEH, NOC4L, OGG1, ARFGAP1, EPCAM, ACADL, CCDC82, HCFC1, ZNF813, NUDT7, CEP170B, TXNDC15, SLC13A4, P3H1, PCBD1, TINF2, PDE12, URM1, CNPY4, IRF1, IKBKG, GPATCH3, TMPRSS5, MTMR8,
SETBP1, IL10RB, IRF3, ARR3, CASKIN2, RNF24, RHBDD3, CUTA, MTMR4, GID8, THOC1, CYLC1, ELAVL2, ACP5, ZZEF1, KBTBD4, TCP1, MED8, GPKOW, EPN1, AP5Z1, CSE1L, SQSTM1, CSTF1, LCAT,
GPN1, PLD2, COX8A, SRF, TSSC4, RBM19, FCF1, SLC66A1, DARS2, BAG6, SLIT1, SMAD6, PTPN6, NCOA3, GFRA1, PTK6, PPP1R13L, RPL37, ZBTB7C, AIM2, TRDMT1, SNRNP200, GGT1, GPD1, YY1AP1,
PSMB6, CDR2, CCDC22, SIRT7, ZCCHC8, STK25, CRCT1, TOMM40, WTAP, NPHS1, IL1RN, FPR2, SLC5A5, MAP2K5, GFRA3, N4BP1, ZFP37, KLK7, DHX15, SHBG, ZNF337, POLR3K, KDM4C, SEC22A, IMPA2,
TBC1D22B, PACSIN2, TJP1, SNRPA1, KPNA4, TTI2, SEC61B, CENPO, AARSD1, GTF2E2, CTSD, DGKE, KCNK15, TMEM248, MFHAS1, SNRNP40, ASXL1, HERC4, CLDN9, FCN3, ARAF, TMEM254, CD164, FOXO3, WDR44
